Gene list: TAK-901_RKO
Species: Homo sapiens
Database: Harmonizome dataset Tahoe Therapeutics Tahoe 100M Perturbation Atlas
Description: TAK-901 perturbation in RKO cell line (Tahoe Therapeutics)
Set type: drug perturbation
Association: gene-drug perturbation associations by differential expression of gene following drug perturbation
Measurement: gene expression by RNA-seq

Increased expression (100):
ABL2, JMJD1C, ZEB1, HMGA2, MCL1, NDRG1, RAB7A, POTEF, BRD2, MCTP1, HSP90AA1, VMP1, ENO1, SFPQ, ELL2, RPS6, SRRM2, PBX3, PHC2, ZNF292, NFAT5, RCOR1, POLR2A, KMT2E, INTS6,
PABPC1, SPTAN1, JUN, STC1, EEF2, RUNX1, PTK2, SPRY4, NABP1, APLP2, KDM6A, ZNF638, RBM39, VPS13B, RTN4, AKAP12, ZSWIM6, RICTOR, ARIH1, PRRC2C, ERBIN, ARID2, BBX, MAPKAP1, TRIP12,
NUP58, TCF12, TSC22D2, RBM25, SON, SETD5, HNRNPA1, TM4SF19, FBXO11, BTBD9, ANKRD17, USP3, YWHAZ, GAPDH, EIF5, TAF1D, SIPA1L1, ANO6, SEM1, SATB2, SGMS2, TMBIM6, RAD21, FKBP15, EGR1,
RYBP, OSBPL8, DSCAM, DNAJC2, FXR1, KIF5B, RPS3, YTHDC1, XRCC5, MKLN1, CARD16, USP34, TNFRSF10D, SET, ZNF207, KDM3A, ASAP1, CRIM1, GLS2, HNRNPM, FUBP3, SPRED2, PPP1R15A, SRRM1, RPL3

Decreased expression (100):
- STAT1 (signal transducer and activator of transcription 1)
- TTR (transthyretin)
- HSPA5 (heat shock protein family A (Hsp70) member 5)
- FHIT (fragile histidine triad diadenosine triphosphatase)
- BNC2 (basonuclin zinc finger protein 2)
- IMMP2L (inner mitochondrial membrane peptidase subunit 2)
- IFI16 (interferon gamma inducible protein 16)
- CALD1 (caldesmon 1)
- EXOC4 (exocyst complex component 4)
- UAP1 (UDP-N-acetylglucosamine pyrophosphorylase 1)
- ARHGAP22 (Rho GTPase activating protein 22)
- RAD51B (RAD51 paralog B)
- IQCJ-SCHIP1 (IQCJ-SCHIP1 readthrough)
- FLNB (filamin B)
- DLC1 (DLC1 Rho GTPase activating protein)
- LAMB3 (laminin subunit beta 3)
- SAMD12 (sterile alpha motif domain containing 12)
- NAP1L1 (nucleosome assembly protein 1 like 1)
- AHNAK (AHNAK nucleoprotein)
- MTAP (methylthioadenosine phosphorylase)
- LPP (LIM domain containing preferred translocation partner in lipoma)
- ZBTB20 (zinc finger and BTB domain containing 20)
- SSR3 (signal sequence receptor subunit 3)
- HNRNPA2B1 (heterogeneous nuclear ribonucleoprotein A2/B1)
- RAB3IP (RAB3A interacting protein)
- ARHGEF28 (Rho guanine nucleotide exchange factor 28)
- FRMD4A (FERM domain containing 4A)
- HSPD1 (heat shock protein family D (Hsp60) member 1)
- KLF10 (KLF transcription factor 10)
- CDK6 (cyclin dependent kinase 6)
- TPM4 (tropomyosin 4)
- IFI6 (interferon alpha inducible protein 6)
- SCD (stearoyl-CoA desaturase)
- MAP4 (microtubule associated protein 4)
- PRKDC (protein kinase, DNA-activated, catalytic subunit)
- EIF4G3 (eukaryotic translation initiation factor 4 gamma 3)
- WWOX (WW domain containing oxidoreductase)
- RPS24 (ribosomal protein S24)
- PCNX4 (pecanex 4)
- SUPT3H (SPT3 homolog, SAGA and STAGA complex component)
- TRIO (trio Rho guanine nucleotide exchange factor)
- EIF2AK2 (eukaryotic translation initiation factor 2 alpha kinase 2)
- DIAPH3 (diaphanous related formin 3)
- MX1 (MX dynamin like GTPase 1)
- C2CD2 (C2 calcium dependent domain containing 2)
- ANK2 (ankyrin 2)
- LARS1 (leucyl-tRNA synthetase 1)
- DDAH1 (dimethylarginine dimethylaminohydrolase 1)
- MMAB (metabolism of cobalamin associated B)
- ADAMTS6 (ADAM metallopeptidase with thrombospondin type 1 motif 6)
- PNPT1 (polyribonucleotide nucleotidyltransferase 1)
- TXNRD1 (thioredoxin reductase 1)
- ANKIB1 (ankyrin repeat and IBR domain containing 1)
- PALM2AKAP2 (PALM2 and AKAP2 fusion)
- BMAL2 (basic helix-loop-helix ARNT like 2)
- CAPN2 (calpain 2)
- RPL4 (ribosomal protein L4)
- PAICS (phosphoribosylaminoimidazole carboxylase and phosphoribosylaminoimidazolesuccinocarboxamide synthase)
- ALPK1 (alpha kinase 1)
- RNF169 (ring finger protein 169)
- RIGI (RNA sensor RIG-I)
- PARP14 (poly(ADP-ribose) polymerase family member 14)
- PARP4 (poly(ADP-ribose) polymerase family member 4)
- GALNT18 (polypeptide N-acetylgalactosaminyltransferase 18)
- FRMD6 (FERM domain containing 6)
- DDX60L (DExD/H-box 60 like)
- SCMH1 (Scm polycomb group protein homolog 1)
- CALR (calreticulin)
- CSE1L (chromosome segregation 1 like)
- ALCAM (activated leukocyte cell adhesion molecule)
- PPP2CA (protein phosphatase 2 catalytic subunit alpha)
- CAMK1D (calcium/calmodulin dependent protein kinase ID)
- ATM (ATM serine/threonine kinase)
- HLA-E (major histocompatibility complex, class I, E)
- CANX (calnexin)
- S100A2 (S100 calcium binding protein A2)
- MX2 (MX dynamin like GTPase 2)
- PRELID2 (PRELI domain containing 2)
- PLSCR1 (phospholipid scramblase 1)
- UGGT2 (UDP-glucose glycoprotein glucosyltransferase 2)
- HMGA1 (high mobility group AT-hook 1)
- RPL12 (ribosomal protein L12)
- SRFBP1 (serum response factor binding protein 1)
- OXR1 (oxidation resistance 1)
- RPS27A (ribosomal protein S27a)
- PKP4 (plakophilin 4)
- HIPK2 (homeodomain interacting protein kinase 2)
- PGK1 (phosphoglycerate kinase 1)
- DDX60 (DExD/H-box helicase 60)
- PTPRF (protein tyrosine phosphatase receptor type F)
- ICAM1 (intercellular adhesion molecule 1)
- SMURF2 (SMAD specific E3 ubiquitin protein ligase 2)
- ATAD2 (ATPase family AAA domain containing 2)
- ARHGAP29 (Rho GTPase activating protein 29)
- CEP95 (centrosomal protein 95)
- KPNB1 (karyopherin subunit beta 1)
- NFIB (nuclear factor I B)
- VEPH1 (ventricular zone expressed PH domain containing 1)
- TUBB (tubulin beta class I)
- ITFG1 (integrin alpha FG-GAP repeat containing 1)
